# STK416816

Organism: Homo sapiens
Source: Harmonizome dataset DeepCoverMOA Drug Mechanisms of Action
Set type: drug perturbation
Association: gene-small molecule associations by differential expression of gene following small molecule perturbation
Measurement: protein expression by mass spectrometry

High expression (98):
- KLHL23 (kelch like family member 23)
- ZBED8L (ZBED8 like)
- MUC16 (mucin 16, cell surface associated)
- ZNF136 (zinc finger protein 136)
- ABCC9 (ATP binding cassette subfamily C member 9)
- EPHA4 (EPH receptor A4)
- MCOLN1 (mucolipin TRP cation channel 1)
- HIF1A (hypoxia inducible factor 1 subunit alpha)
- CLIP4 (CAP-Gly domain containing linker protein family member 4)
- ZNF511 (zinc finger protein 511)
- DDX60 (DExD/H-box helicase 60)
- ZNF124 (zinc finger protein 124)
- ARID5B (AT-rich interaction domain 5B)
- NDST2 (N-deacetylase and N-sulfotransferase 2)
- ZHX3 (zinc fingers and homeoboxes 3)
- PWWP2B (PWWP domain containing 2B)
- BRWD3 (bromodomain and WD repeat domain containing 3)
- THAP9 (THAP domain containing 9)
- TRIM35 (tripartite motif containing 35)
- TMEM222 (transmembrane protein 222)
- EIF5A2 (eukaryotic translation initiation factor 5A2)
- LRRK1 (leucine rich repeat kinase 1)
- ATG10 (autophagy related 10)
- E2F8 (E2F transcription factor 8)
- ERICH5 (glutamate rich 5)
- USPL1 (ubiquitin specific peptidase like 1)
- RAPGEF5 (Rap guanine nucleotide exchange factor 5)
- SERF2 (small EDRK-rich factor 2)
- PET117 (PET117 cytochrome c oxidase chaperone)
- UBE2E2 (ubiquitin conjugating enzyme E2 E2)
- F3 (coagulation factor III, tissue factor)
- ZNF536 (zinc finger protein 536)
- RALGAPA2 (Ral GTPase activating protein catalytic subunit alpha 2)
- ZNF200 (zinc finger protein 200)
- ROR1 (ROR family WNT receptor 1)
- DEDD (death effector domain containing)
- COX6B1 (cytochrome c oxidase subunit 6B1)
- NPHP1 (nephrocystin 1)
- CBARP (CACN subunit beta associated regulatory protein)
- CDC25A (cell division cycle 25A)
- ZNF3 (zinc finger protein 3)
- NEB (nebulin)
- CSTPP1 (centriolar satellite-associated tubulin polyglutamylase complex regulator 1)
- ZNF692 (zinc finger protein 692)
- WHAMM (WASP homolog associated with actin, golgi membranes and microtubules)
- PEX7 (peroxisomal biogenesis factor 7)
- RAD51B (RAD51 paralog B)
- ANKLE1 (ankyrin repeat and LEM domain containing 1)
- ARL4C (ARF like GTPase 4C)
- SAXO6 (stabilizer of axonemal microtubules 6)
- KDM6B (lysine demethylase 6B)
- MYC (MYC proto-oncogene, bHLH transcription factor)
- SAMTOR (S-adenosylmethionine sensor upstream of mTORC1)
- NFYA (nuclear transcription factor Y subunit alpha)
- COPS7B (COP9 signalosome subunit 7B)
- FAM219A (family with sequence similarity 219 member A)
- MAGEA2 (MAGE family member A2)
- HSPG2 (heparan sulfate proteoglycan 2)
- SLC25A17 (solute carrier family 25 member 17)
- ING5 (inhibitor of growth family member 5)
- NSUN3 (NOP2/Sun RNA methyltransferase 3)
- EPDR1 (ependymin related 1)
- POLR1H (RNA polymerase I subunit H)
- POLR2I (RNA polymerase II subunit I)
- ABLIM2 (actin binding LIM protein family member 2)
- IGFN1 (immunoglobulin like and fibronectin type III domain containing 1)
- ZC3HAV1 (zinc finger CCCH-type containing, antiviral 1)
- HS6ST1 (heparan sulfate 6-O-sulfotransferase 1)
- ATMIN (ATM interactor)
- LATS2 (large tumor suppressor kinase 2)
- MRM2 (mitochondrial rRNA methyltransferase 2)
- CCAR2 (cell cycle and apoptosis regulator 2)
- H3C1 (H3 clustered histone 1)
- CXCL16 (C-X-C motif chemokine ligand 16)
- MOSPD3 (motile sperm domain containing 3)
- DXO (decapping exoribonuclease)
- ZNF496 (zinc finger protein 496)
- HNRNPA1 (heterogeneous nuclear ribonucleoprotein A1)
- ADISSP (adipose secreted signaling protein)
- GSKIP (GSK3B interacting protein)
- PPFIBP1 (PPFIB scaffold protein 1)
- VMP1 (vacuole membrane protein 1)
- TAF1B (TATA-box binding protein associated factor, RNA polymerase I subunit B)
- PRIMPOL (primase and DNA directed polymerase)
- GLUL (glutamate-ammonia ligase)
- MALSU1 (mitochondrial assembly of ribosomal large subunit 1)
- PROS1 (protein S)
- CDC37 (cell division cycle 37, HSP90 cochaperone)
- ABTB3 (ankyrin repeat and BTB domain containing 3)
- SLC6A6 (solute carrier family 6 member 6)
- MRPL20 (mitochondrial ribosomal protein L20)
- ZFAT (zinc finger and AT-hook domain containing)
- DOLK (dolichol kinase)
- CENPL (centromere protein L)
- ALKBH7 (alkB homolog 7, RNA demethylase)
- DDX3Y (DEAD-box helicase 3 Y-linked)
- ACTN3 (actinin alpha 3)
- GABARAPL1 (GABA type A receptor associated protein like 1)

Low expression (100):
KSR2, PIP, IRF9, FAM110C, CACNA1E, SLC2A4RG, CFAP57, DALRD3, H1-0, MYL3, AGPAT4, ENTPD2, ANTXR2, NAA38, FBXO41, SS18L1, C7, YBX3, SEMA3B, ABHD2, RTL6, ANKRD26, CLK4, CAPRIN2, SPCS1,
HSPA12B, IER2, BTBD3, ARHGEF10L, ZNF672, MTRES1, BMPR1B, STYX, DNLZ, HSH2D, H1-4, DTNA, B4GALT3, MT1X, PLA2G6, S100A16, CD40, BLOC1S3, MLXIPL, CYP24A1, BRMS1L, FABP6, TNFRSF6B, INO80B, HOMEZ,
PSME1, TM7SF2, VAMP4, PML, LRP10, SC5D, GKAP1, STARD3NL, PGPEP1, RGL3, REEP5, ATXN7L3, TACSTD2, PXN, TINAGL1, CCDC57, MAP3K1, BCL3, H2BC26, TMEM94, PLAU, CTHRC1, ZFPM1, DIPK1B, C1orf122,
AP4M1, DRC9, PLAUR, DNAJC5, NDUFB4, POFUT4, MED22, TAPT1, CDK18, SLC67A1, HACD1, JPT1, H1-5, NAA80, RCAN1, FN1, HIPK1, BSG, MT2A, ABHD3, C1QTNF3, PPOX, HAL, FKBP1A, MCL1

Link: https://pubchem.ncbi.nlm.nih.gov/compound/804705
